Organism: Mus musculus
Source: Enrichr library RNAseq Automatic GEO Signatures Mouse
Set type: genes differentially expressed between conditions of a GEO RNA-seq study

Up-regulated or higher (250):
Abcd4, Abtb3, Adgra2, Adss1, Aebp1, Agpat4, Agtrap, Ahcy, Amotl1, Angptl2, Ank, Ank3, Antxr2, Anxa5, Apcdd1, Apobec3, Areg, Arhgap18, Arhgap22, Arhgap45, Arhgap6, Arsa, Asap1, Asap2, Asns,
Atf4, Atf5, Atf6, Axl, Bin1, Bnip3, Bzw2, Capg, Ccdc181, Cd44, Cdkn1a, Cers6, Chd7, Chd9, Cirbp, Clip2, Col18a1, Col3a1, Col5a1, Cpe, Cpne1, Cth, Ctsl, Cxxc5, Dab2,
Dagla, Ddr2, Dennd2a, Deptor, Dglucy, Dkk2, Dlg4, Dock1, Dpysl3, Dusp6, Dusp9, Dync2i1, Dynlt1b, E2f6, Eeig2, Egln3, Eif4b, Eif4ebp1, Eif4g3, Emilin1, Eml1, Eml2, Enc1, Eno1, Epb41l1,
Eps8, Ern1, Errfi1, Esyt2, Ets1, Etv4, Fam171a1, Fgfr1, Fhl3, Flot1, Fmnl2, Fnbp1, Fndc3a, Fosl1, Fscn1, Fut8, Gapdh, Gcnt1, Gja1, Glce, Gpc1, Gpnmb, Gramd4, Grb10, Gstp1,
H1f0, Hic1, Hif1a, Hk2, Hmga1, Hmga2, Hps1, Hspa12b, Htatip2, Dap, Ier3, Ifitm3, Igf2bp2, Igfbp4, Il18rap, Il1r1, Inf2, Itga6, Itgb7, Itpripl2, Elk3, Kif3c, Klhl22, Klhl42, Krt18,
Lamb1, Lbh, Lclat1, Lgals1, Lrig1, Ltbp1, Ly6e, Map1b, Map3k6, Met, Mmp14, Mmp3, Mthfd1l, Nars1, Nav1, Ncs1, Nid1, Nmt2, Noct, Myc, Nptx1, Nptxr, Ntn1, Ogdhl, Pam,
Papss1, Parvb, Pck2, Pdia6, Pdk1, Pdlim2, Pdxk, Peak1, Pear1, Pfkl, Phf10, Pi4k2b, Pimreg, Pla2g7, Plau, Plekha5, Plscr1, Poglut1, Ppfibp1, Ppp1r18, Prdx6, Prkg2, Prrx1, Prune2, Ptges,
Ptgs1, Ptgs2, Ptprn, Rab3gap1, Raph1, Rasa2, Rbpj, Rgl1, Rhbdd1, Rhox5, Rin1, Rnf24, Rpl29, Rpl3, Rpl34, Rps18, Rps2, Rusc2, Rxra, S100a4, Sema4c, Sema6d, Serpinf1, Sesn2, Sgk1,
Sgms2, Spp1, Sh2b3, Sh3bgrl2, Sh3kbp1, Shmt1, Shmt2, Slc14a1, Slc19a2, Slc1a4, Slc1a5, Slc22a23, Slc2a1, Slc30a4, Slc38a6, Slc5a3, Slc6a9, Smox, Smtn, Snx9, Soat1, Spred3, Spry4, Srxn1, St3gal1,
St3gal6, Steap2, Suclg2, Syne1, Syne3, Tada1, Tcf4, Tenm4, Tes, Tgfbr3, Tgif1, Thbs2, Tiam2, Tnfaip2, Tpcn1, Trib3, Ubtd1, Vcan, Vim, Wipf1, Wnt7b, Xbp1, Zfas1, Zmat3, Zmynd8

Down-regulated or lower (250):
2900026A02Rik Abcc5 Acox1 Acsf2 Adam15 Add3 Adgra3 Adgre5 Adgrl1 Adgrl2 Ager Ahcyl Akap12 Akr1b1 Amotl2 Ank2 Ankrd1 Ano1 Antxr1 Anxa3 Anxa6 Hap1 App Aqp5 Arhgap29
Arhgef10 Arhgef26 Arl2bp Arl6ip1 Armcx2 Armcx4 Atp6v0d1 Atp6v1b2 Baiap2l1 Bmp5 Bmpr1a Btg2 Calr Ccn1 Ccn2 Cdh1 Cdh2 Cdkn2a Cdkn2c Cdon Celf2 Cgnl1 Chaf1b Ckb Clic5
Cln8 Col4a3 Col4a4 Col4a5 Cotl1 Crip1 Crip2 Csrp1 Cyp1b1 Cystm1 Dag1 Dcn Dipk2a Dlc1 Dnajc9 Dusp1 Dusp3 Ece1 Efnb2 Emp2 Eno1b Epb41l5 Etfrf1 Eya2 F11r
Fads3 Fbln5 Fbxo25 Fhl1 Fig4 Fkbp10 Fnta Frmd4b Fstl1 Fzd6 Gata6 Get3 Gltp Gm13394 Gm15459 Gm2a Gm7336 Gna11 Gpd1l Gprc5a Gprc5b H2-K1 Heg1 Hipk3 Homer3
Hr Hspb1 Ier2 Ifi30 Igfbp2 Igfbp5 Isyna1 Jup Klf3 Klf4 Kpna2rt Kras Krt19 Lamb2 Lamc2 Lamp1 Lats2 Lgals3bp Lgals9 Limch1 Lmo7 Loxl2 Lratd2 Lrp2 Ly75
Magi3 Man2b1 Pcm1 Mcam Mcc Mgat3 Mical1 Mical2 Mpdz Mpp2 Msln Msrb3 Mtus1 Mxd4 Myo1d Myo5c Ncam1 Ndnf Nectin3 Nedd9 Nfatc3 Nfib Nkain1 Nkx2-1 Npnt
Nrp1 Nt5dc2 Nup210 P3h2 P3h4 Palld Pcdh19 Pcyt1a Pde2a Phospho1 Plat Pltp Plxnb1 Podxl Ppl Ppp1r13b Ppp1r9a Prkaca Prss23 Psme2 Ptpre Pmp22 Rab11fip1 Rassf2 Rcbtb1
Rpl3-ps1 Rps18-ps6 Rps2-ps10 Rps6ka1 Rps6ka3 Rps6ka6 Rragd Sall1 Samd14 Scarb2 Sdc1 Sec14l1 Serinc5 Sesn3 Setd7 Sh3bp4 Sh3rf1 Shroom3 Slc12a7 Slc25a10 Slc25a23 Slc44a1 Slc6a17 Slc7a2 Slc7a6
Slco2a1 Smarca2 Smpd2 Smpd3 Sned1 Snn Snx18 Sort1 Sparc Spsb1 St3gal5 Stard13 Stat5a Sulf2 Syngr2 Synm Syt11 Tapbp Tbx18 Tcaf1 Tfdp1 Tfdp2 Tgfb2 Tgfbr2 Thbs1
Timp2 Timp3 Tjp2 Tmem132a Tmem151a Tmem176b Tmem64 Tmod2 Tmod3 Tnfaip1 Trabd2b Trim44 Trp53bp2 Tsnax Tspan15 Ttc13 Ttyh3 Tuba1a Tubb3 Tubb4a Tusc3 Ubb-ps Uchl1 Ucp2 Wwc2

Set: Lewis Llc1 Mle 12 GSE103548 1
Study: GSE103548
